Organism: Homo sapiens
Source: Enrichr library LINCS L1000 Chem Pert
Set type: genes differentially expressed after treatment with a drug or compound
Resource: https://clue.io/

Up-regulated or higher (58):
PLXDC1, NOLC1, NALF2, ARHGAP28, MAP7D1, DSG2, IL6ST, ASMTL, RFX1, ABL1, CD93, CHRDL1, PLEKHH3, ADH5, ATP2B1, ATXN10, MCTP1, CHRNG, GTF2H3, ARHGAP19, PLXNA1, CASQ2, NAXD, DNAI2, GBE1,
CYP2W1, BATF, CDKN2D, ATF1, P2RY2, THPO, GNAI3, BLTP1, GMNN, VAV3, CA5BP1, SNCA, PTK2B, GNB5, CDH6, HLA-DRA, L1CAM, SSTR3, CACYBP, APC2, RAP1GAP, APOE, PRKCI, KCNK5, APMAP,
CBFA2T2, TMEM230, CA12, ATP6V1E1, AKT1, BIRC2, EP400, CFAP45

Down-regulated or lower (13):
- TERF2IP (TERF2 interacting protein)
- APOC1 (apolipoprotein C1)
- CCDC92 (coiled-coil domain containing 92)
- NPC1 (NPC intracellular cholesterol transporter 1)
- CLTB (clathrin light chain B)
- NSD2 (nuclear receptor binding SET domain protein 2)
- FEZ2 (fasciculation and elongation protein zeta 2)
- BABAM2 (BRISC and BRCA1 A complex member 2)
- NCK2 (NCK adaptor protein 2)
- DHX29 (DExH-box helicase 29)
- AP2S1 (adaptor related protein complex 2 subunit sigma 1)
- NOP14-AS1 (NOP14 antisense RNA 1)
- EEF1D (eukaryotic translation elongation factor 1 delta)

Gene set: CPC012 PC3 24H-BRD-K07403598-10.0
